Auranofin_A-172
Homo sapiens, Harmonizome dataset Tahoe Therapeutics Tahoe 100M Perturbation Atlas

Auranofin perturbation in A-172 cell line (Tahoe Therapeutics)

Set type: drug perturbation
Association: gene-drug perturbation associations by differential expression of gene following drug perturbation
Measurement: gene expression by RNA-seq

Increased expression (100):
KCNMA1, DLG1, ABCA1, AKAP12, FBN1, ATP13A3, COL3A1, SBF2, DCBLD2, NAV2, OGA, PLAT, ZEB1, ELL2, FBXL7, SLC39A11, BACE2, PODXL, ANKRD36, AFDN, SLC25A37, PPFIBP1, HLA-A, TM4SF1, USP34,
STC1, FLNB, SEPTIN9, DPYSL2, AKT3, WDFY1, SIPA1L3, FNIP1, ESYT2, EGFR, LOX, CD109, PSD3, TPST1, VPS13C, NGLY1, DSCAM, IL1RAP, HNRNPH1, C1D, HIVEP2, AUTS2, DHRSX, RIPK1, MYO9A,
ZNF654, NFE2L1, AVL9, ARL15, KLF7, MTSS1, FAM219A, TTC3, HDAC9, GNGT1, ADAM19, ARHGAP5, RASA2, WASHC4, SLC22A23, ITCH, FRMD5, PHC3, ANKRD36C, PRELID2, DCAF10, SPIRE1, HERC4, ZNF638, HIP1,
HUWE1, ARHGAP21, YEATS2, MIB1, ERC1, FSD1L, FBXL2, ASAP1, MARCHF6, FAR1, STK10, GPCPD1, SLC5A3, FAM193B, DNAAF9, CAPN2, CHD9, ZNF148, GTF2IRD1, SETD5, PTEN, MYOF, ZCCHC7, USP47, CAMTA1

Decreased expression (100):
GAPDH, TMSB10, HSPA5, VIM, IGFBP3, SPARC, HSP90B1, S100A10, MAP1B, HSP90AA1, NDRG1, IFIT3, PKM, UBC, RSAD2, FN1, IFIT2, CANX, HSP90AB1, MARCKS, ANXA2, POTEF, HSPB1, S100A6, LMNA,
ABL2, IFITM3, ZC3HAV1, MT2A, RIGI, COL5A1, SLC38A1, P4HB, LDHA, MX2, HSPH1, STAT1, SAMD9, LOC112694756, FTL, HLA-B, KCNQ5, TPM4, ERO1A, SEPTIN7, CALR, ABI3BP, MAP4K4, PARP14, BSG,
AHNAK, ISG15, DNAJB1, SP100, NAV1, CD44, IFIH1, SERPINE1, PFN1, PRSS23, ENO1, COL8A1, RPL28, HLA-C, B2M, ADAM9, SH3KBP1, LGALS1, ZFP36L1, HILPDA, PPDPF, IFITM1, CENPF, GARS1, ANKRD11,
SEC61G, RRBP1, ADM, OASL, IL7R, ACTG1, PDIA3, IFI6, PLXNA2, TAX1BP1, ITGB1, DKK1, SQSTM1, CDH13, CACNA2D3, TPM1, RPL35A, WARS1, SUCNR1, TEAD1, FSTL1, PGK1, ADAMTS6, P4HA2, GNB4
